# BRD-K70856965

Organism: Homo sapiens
Source: Harmonizome dataset LINCS L1000 CMAP Chemical Perturbation Consensus Signatures
Set type: small molecule perturbation
Association: gene-small molecule associations by differential expression of gene following small molecule perturbation
Measurement: gene expression by L1000 assay

Increased expression (280):
HSP90B2P, STK25, ITGB5, GLYR1, SEPTIN2, NFE2L3, GABRA4, CYP2B6, NDUFA10, IFNA7, OR12D3, NUP42, PPWD1, BTN3A3, STX16, NFS1, IFNA16, PLA2G12A, IFNA14, IFNA4, MANSC1, BCHE, SLC35A1, LARP4, HFE,
ZKSCAN4, TAAR2, CBR1, ADAMTS12, ODAD2, KLHL20, NSUN5P1, THUMPD1, MTO1, BUB1B, LGR5, SEMA3A, RFC4, MAP3K7, MPL, TAS2R8, CHST1, YTHDF2, ST18, RPAP3, KCNH2, PLAGL1, NSUN7, TFAP2A, TBC1D19,
BTN2A1, SYT13, QTRT2, RIC3, KLHDC10, ANKRD55, GSAP, TRPA1, FOXF1, HOXA2, ABCG1, EIF2B3, ETFDH, NMBR, TCF12, PGRMC2, RIOK2, KIR2DL4, ZNF767P, ARHGAP25, PIGK, PSG9, ZNF835, SFT2D2, CROCCP2,
CYP39A1, LRRC31, CHRM2, SS18L1, MTX2, RAE1, TOM1L1, SPG7, HPF1, LRTM1, BLZF1, UBR2, KLF8, TMPO, PDE4C, ERAP2, IRF2, NIPSNAP3B, POLR1HASP, ADAMTS6, CSTF2T, PCSK1, DUSP6, CYLC1, OR1G1,
NEMP1, SMARCA1, AP3M2, PARP8, TBC1D12, ZCCHC8, EGLN1, UBE3A, KHDC4, UTP25, PCDH7, RNF114, ARPC2, DCTD, ZNF770, SPATA2, CLEC4E, DHX16, ICMT, STX1A, NEU3, GYS2, CDC5L, CSAD, APP,
LINC00115, NECAP2, TTC17, EZH2, IQCB1, NBR1, DDX23, USP15, UPF3B, HSD11B1, G6PC2, GTPBP2, FAM20B, NUP153, PIGL, PCMTD2, IDI2-AS1, ABCC10, IDO1, UFSP2, GSE1, SAYSD1, DIAPH3, SERPINB7, RNF34,
TDP2, HJURP, CLEC2B, PICALM, OR10H3, AMMECR1, KERA, ZNF507, FEM1B, N4BP1, FOXA1, ADGRA2, ACAP2, RNF185, SRPK1, YTHDC2, SRD5A1, SECTM1, ZNF695, RAC1, AZF1, MMADHC, UBE2G1, TRAPPC11, MANEA,
RBPJ, SEC22A, UTP18, TMEM186, MEFV, TAS2R3, HSPA1A, CNTLN, FAM204A, MORC3, ITGB1BP2, NAA11, PBX1, TMEM39B, DIDO1, WDR33, KCNJ2, DNAJC24, RPP40, NR0B1, ZNF816, ULK2, ERBB3, NECAP1, PTH2R,
COPS3, TJAP1, LINC00574, NEB, SMG8, ITIH4, TAS2R14, ZNF467, ERCC4, LCOR, KRTAP5-8, NLRP1, AIRIM, MBD4, ATP5IF1, PSMD5, MINPP1, SMAD5-AS1, DYNC1LI1, IFNA21, PRDM10, FASTKD2, RAB11A, KANSL2, ZNF451,
FKBP15, VPS50, PSMD1, PRPH2, DTWD1, BTN1A1, CA1, MTMR8, CRHR2, ATG4A, BANP, SPSB3, GMCL1, COLEC10, PGAP3, ZNF214, BAZ1B, PTPN12, LDOC1, CTAGE1, ZNF302, TMCO6, TOMM70, PPT1, ZNF280B,
NTNG1, DYNC1I1, DLK1, APTX, MCM2, ZWINT, NCOA6, FGF2, BRD8, PRR14L, USP10, PRKAR1A, SLTM, COBL, XCL1, AADAC, KRTAP4-7, ICE2, PRDM4, HIBCH, EYA1, PHIP, ITGB1, FSCN1, ZNF174,
ZNF280A, TULP2, FN3KRP, RBFOX2, DCT

Decreased expression (330):
KIF1C, PHF7, GSTM1, GSTM2, POM121, P2RX3, IRGQ, SSTR5, MEGF8, ENTPD6, NOP14-AS1, GPX3, RFX2, PYY2, KCNIP2, CEBPA, ATP13A2, WFDC8, MYBPC3, WSCD1, TLX2, HDHD3, HNF1B, FGF17, ESPN,
SLC6A11, LOXL1, ADCY8, FANCA, VPS37B, CDS2, ANOS1, BARX2, SMG5, UBTD1, PEX16, ADRA2C, PRDM8, EHD4, PIWIL2, PTPRS, SPEF1, HOXC8, PYY, RNF31, NRG2, PLPPR3, APC2, HMHB1, OR10H1,
CYP2W1, EXD3, NR6A1, PLCH2, VPS13D, TP53TG5, KRT3, IDUA, NSMF, RPL36, DCAKD, POU3F2, MAP1LC3C, JAM2, ABR, CAPN5, SPAG8, MAP4K2, GRTP1, HKDC1, DHCR24, NUDT18, VRTN, B4GALT7, ERCC2,
OSBPL7, SORBS1, ZBTB32, ADRA2B, PRR7, TAGLN, TRAK1, AP5S1, MAFK, DDX11, HS6ST1, UAP1L1, TOM1L2, DLGAP5, GFER, OSGIN1, GMDS, ELAVL1, GATD3, MRPL23, MRPS12, MT1X, NXPE3, SLC35C1, ZBTB16,
DEAF1, SLC37A1, PTGES2, MSI1, GPX4, TBC1D16, LIMD2, TNP1, GTF2F1, BRPF1, NACC2, ATP7A, SERPINA3, HEY1, PCDHB12, IGF2-AS, GP1BB, BATF3, AGAP2, GLP1R, CFAP410, IFNAR2, NTM, PYGB, NPC2,
FOXN3, KCNQ4, SLC7A6, NTN3, TERT, HRH2, R3HCC1, CRYBB2, NFKBIB, TUSC2, EEF1AKMT2, ACTL7B, SEMA3G, PLAAT2, TMPRSS2, LRP3, PLA2G10, POLG, LPCAT3, OPA3, FBXL8, ETFB, COX5A, CDK6, NKX2-8,
KANK3, FSTL3, LEP, PMP2, ISG15, AKAP4, JPT1, ZNF79, TRPV4, RFXAP, ADAMTSL2, ADAM19, PER1, ECSIT, ECE1, KRT16, RUVBL2, TCF15, LILRB3, STXBP2, CLDN9, SHC3, IMPDH2, SWAP70, ADGRF1,
SLC26A1, WDR1, PARD6A, MKRN3, TAOK2, TMEM160, UCP3, EIF2S3, ITPKC, PCDH1, RBBP9, BCL2L11, COPE, GSR, LAMB3, XRCC3, DYRK1B, PEX5, ZFP36L1, NPHS1, PRMT7, DBNDD1, CSPG5, CRYAB, TAF10,
USP19, ENDOG, ENTPD2, POU3F4, RAPGEF1, DBH, NPAS1, ZNF358, DENND2B, NIPSNAP1, PDGFA, APOBEC3F, GBX2, POU2F2, FLRT3, LIMK1, RBMS3, RBM17, CLPP, SEMA6B, MRPL28, GRIK4, RABAC1, IL3RA, CEBPE,
TMEM135, PELP1, CTNND2, OR2H2, CTNNB1, CHPT1, A4GALT, FUT3, DAPK2, POLH, RGS6, ARPC4, PALLD, HNRNPL, RRP9, EPN1, TPM4, RHBDD3, GAA, PDE6G, AQP7, APOE, NF2, AOPEP, PCDHA10,
PPP2R2D, CHIT1, HACD3, EEF1D, RNLS, CD177, IKZF4, SERGEF, SUGCT, DUX4L8, NMRK2, GAP43, AOC3, ASAP3, KLK15, GSN, EBI3, TONSL, ARMC6, ABCG4, IBA57, DHCR7, HNF4A, RRAS2, CHPF2,
GPR135, AGPAT2, SSNA1, IZUMO4, ACTMAP, KCNQ1, GPR37L1, HACL2, SACS, SFRP5, ZNF669, STK24, SAMD4A, PRMT2IP, MAPK4, MFGE8, CYP4F12, SNN, SLC7A1, BCL7A, CHD1, RAB40C, GNA15, UNC119B, PACS2,
PGLS, SYNGR3, SLC38A12, NDRG4, CRISPLD2, TADA3, TGIF2, TTPAL, SASH3, TBKBP1, SCD, GJA8, ANKRD53, EPO, P3H3, LIN7A, JAG1, KCNK10, FAT2, SNX17, ENTPD5, ACTA2, TRIP10, H2AZ2, KRT6B,
ASXL1, CCDC85B, CR2, AEN, ZDHHC24
